Gene list: CPC006 A375 24H-BRD-K92317137-10.0
Species: Homo sapiens
Database: Enrichr library LINCS L1000 Chem Pert
Set type: genes differentially expressed after treatment with a drug or compound
Resource: https://clue.io/

Up-regulated or higher (233):
AASS, ABCA4, ABCA5, ABHD2, ABI2, ABR, ACTL7A, ADCY2, AGO2, AKR1B1, ALDH3A2, AMPD3, ANAPC13, ANKMY1, ANP32A, ANP32E, ANXA4, AP2S1, APBA1, APEH, APOC1, APOE, APOO, APOOL, AQP1,
ARHGAP19, ARHGAP22, ARHGEF10, ARHGEF3, ARID4A, ARIH1, ARL4A, ARMC1, ASRGL1, ATAD2, ATP2B1, ATP2B3, ATP6V1D, ATP6V1E1, ATPAF2, ATXN2L, AURKA, B4GALT4, BAIAP2, BCR, BRD3OS, BTF3P11, BTNL2, BZW1, C11orf71,
CACNA1G, CALM3, CAP1, CAP2, CAV1, CAV2, CBLL1, CCDC106, CCDC144A, CCDC59, CCDC6, CCL25, CCND1, CCND2, CCR9, CD44, CDC45, CDH3, CDKN3, CEP76, CEP85, CHEK1, CHMP4A, CLDN15, CLDN7,
CMAS, CNMD, COA3, COLGALT2, CPD, CSF3R, CSNK2A1, CTBP2, CYP51A1, DBH, DCAF10, DCAF11, DDX18, DDX28, DDX31, DMWD, DOK4, DR1, DYRK2, EDA, EPOR, ERG, EZH2, FAIM, FAM13B,
FBXL12, FGF5, FLJ42627, FOXC2, FOXG1, FOXRED2, FSCN1, FTSJ3, FUBP3, GABRB3, GALNT1, GAPDH, GDF10, GET1, GFAP, GHR, GLP1R, GLUL, GNL3L, GPC4, GPR107, GPR22, GRN, GTF2H3, GUCY1B1,
GUF1, GZMA, HACL2, HEMK1, HERC6, HIGD1B, HIGD2A, HLA-C, HLF, HMGA2, HNF4G, HNRNPAB, IGFBP1, IQGAP1, ISYNA1, ITFG2, ITGB1BP1, ITGB5, JPT2, KAT7, KCNJ3, KHDRBS3, KIF22, KIF5C, LAMA2,
LAMB4, LAP3, LDAH, LDHA, LMX1B, LTBP4, MAGOHB, MAPRE3, MGRN1, MOCS2, MPC2, MPIG6B, NIPSNAP1, NKAPD1, NOSIP, NOTCH1, NPAS2, NPM1, NPM3, NR0B1, NR0B2, NR1H2, NRG1, NUP62, OAT,
PAX4, PCLAF, PLCE1, PLS1, POLR1HASP, PPFIBP1, PRCP, PRPF18, PRY, PTK2B, RAD50, RBM12B, REG1CP, RHOV, SEC63, SIRT3, SLC14A2, SMC1A, SMNDC1, SPEN, SRSF11, STAT3, STEAP1B, STIMATE, SYK,
SYNGR3, TAF1A, TBC1D1, TCERG1, TGFB2, TLCD3A, TM2D1, TOX4, TRAM2, TRAPPC3, UBE2C, UTP14A, UTP25, VWA7, WASHC3, YIF1B, YME1L1, ZC3H7B, ZNF10, ZNF512B, ZNF839, ZNF84, ZNF93, ZNHIT1, ZNRF4,
ZP2, ZPBP, ZRSR2, ZSCAN12, ZSCAN16, ZYX, ZZEF1, ZZZ3

Down-regulated or lower (256):
AAGAB, ABCD1, ABCE1, ACKR4, ACOT7, ACRV1, ACSBG1, ACTB, ACTR5, ADCY1, ADCY2, ADD3, ADGRB3, ADI1, ADO, AICDA, AJAP1, AKAP6, AKAP9, ALDOA, ANAPC2, ANO1, ANO2, AP1S2, APAF1,
APPBP2, ARHGAP25, ARHGAP32, ARHGAP33, ARHGEF10, ARHGEF40, ARID1A, ASAP3, ASB1, ATF7IP, ATP5MG, ATP5MJ, ATP5PB, ATP6V0C, ATP6V1D, ATP7A, ATP8B2, ATP8B4, ATP9A, B4GALT2, B4GALT7, BBLN, BCAT1, BCLAF1, BEND5,
BIRC3, BLCAP, BMP1, BRAP, BRIX1, BTF3, BTN3A1, C22orf31, C6orf120, CABP1, CACNA1I, CACNA1S, CADM4, CALM1, CALM3, CAMLG, CAPNS1, CAPRIN1, CARMIL1, CASKIN2, CASP10, CCDC28B, CCL22, CCNC, CCNL2,
CD1E, CD69, CD7, CD84, CD86, CDC14A, CDC14B, CDC42SE1, CDH2, CDH8, CDKL5, CEACAM5, CEBPB, CES3, CHIC2, CHRNA4, CHRNE, CIAO1, CLCA2, CLEC1B, CLEC7A, CLIC4, CLN3, CLOCK, CNIH1,
CNPY2, CNTLN, CNTNAP1, COL10A1, COL1A1, COL4A6, COL5A1, COPB2, COPE, COPZ1, COX7A2, COX7B, CPNE6, CPSF7, CR2, CREBBP, CROCCP3, CRYBB1, CSGALNACT2, CSNK2A1, CSPG4, CTSE, CYP2D6, DAG1, DAXX,
DBP, DCAF16, DDAH1, DDR2, DEGS1, DHRS9, DLD, DLK2, DNAJC1, DNASE2, DPYS, DUSP3, EBP, EGFR, EIF5A, ELMO1, EMC9, EPHA4, ERN1, ETFB, ETS2, ETV5, EVA1B, EYA2, FAM53B,
FBXL6, FCAR, FGF18, FH, FLJ11292, FOXO3, FXR2, FXYD7, FZD7, GCAT, GEMIN7, GFI1B, GINS2, GNB1, GP2, GPATCH3, GPLD1, GRIN1, GRIP2, GRK3, GTF2A1, GTF2H4, H2AC8, H2BC8, HBB,
HCN2, HFE, HGF, HMG20B, HNRNPH2, HROB, HS2ST1, KCND3, KCNK15, KCNN2, KIFBP, LIMK2, LINC01565, LSR, MAPKAPK5, METTL4, MYL9, NALF2, NDUFS3, NGRN, NIBAN1, NMT1, NOC2L, NPAS2, NPRL2,
NPRL3, NR2E1, NRSN2, NRTN, NRXN2, NTRK2, OGFOD3, OPLAH, OXCT1, P2RY14, P2RY2, PCM1, PDLIM2, PEBP1, PIGB, PIK3R3, PIN1, POU4F2, POU4F3, PPARD, PPIG, PPP1R7, PRMT8, PSME1, PSME2,
PTK2, PTPN1, PUF60, RAB11FIP2, RADX, RBCK1, RETREG2, RPAP1, RPL23AP7, RPN1, RRN3, SACK1E, SCP2, SEC61A2, SHC1, SKIC8, SMARCA4, SNTB2, STAMBP, STAT5B, SUGCT, TAF6, TEDC2, TM9SF3, TSPAN6,
WASF3, WIPI1, ZC2HC1C, ZNF586, ZSCAN18, ZSCAN2
